Organism: Homo sapiens
Source: Harmonizome dataset Tahoe Therapeutics Tahoe 100M Perturbation Atlas
Set type: drug perturbation
Association: gene-drug perturbation associations by differential expression of gene following drug perturbation
Measurement: gene expression by RNA-seq

Increased expression (100):
- TXNRD1 (thioredoxin reductase 1)
- HSP90AB1 (heat shock protein 90 alpha family class B member 1)
- TFPI2 (tissue factor pathway inhibitor 2)
- RPL4 (ribosomal protein L4)
- BIRC3 (baculoviral IAP repeat containing 3)
- WDR43 (WD repeat domain 43)
- NPM1 (nucleophosmin 1)
- FGB (fibrinogen beta chain)
- FAM168A (family with sequence similarity 168 member A)
- RTN4 (reticulon 4)
- YBX3 (Y-box binding protein 3)
- NAMPT (nicotinamide phosphoribosyltransferase)
- NFKBIA (NFKB inhibitor alpha)
- TFG (trafficking from ER to golgi regulator)
- YBX1 (Y-box binding protein 1)
- MKI67 (marker of proliferation Ki-67)
- FXR1 (FMR1 autosomal homolog 1)
- CCNL1 (cyclin L1)
- RPS12 (ribosomal protein S12)
- PM20D1 (peptidase M20 domain containing 1)
- CXCL8 (C-X-C motif chemokine ligand 8)
- HSPA8 (heat shock protein family A (Hsp70) member 8)
- DENND4A (DENN domain containing 4A)
- PFDN2 (prefoldin subunit 2)
- TM4SF1 (transmembrane 4 L six family member 1)
- HSPD1 (heat shock protein family D (Hsp60) member 1)
- DDAH1 (dimethylarginine dimethylaminohydrolase 1)
- PNN (pinin, desmosome associated protein)
- PSMD14 (proteasome 26S subunit, non-ATPase 14)
- CALM2 (calmodulin 2)
- SDC4 (syndecan 4)
- CCT5 (chaperonin containing TCP1 subunit 5)
- TPM3 (tropomyosin 3)
- BIRC2 (baculoviral IAP repeat containing 2)
- NUCKS1 (nuclear casein kinase and cyclin dependent kinase substrate 1)
- RBM8A (RNA binding motif protein 8A)
- EEF1A1 (eukaryotic translation elongation factor 1 alpha 1)
- SYNCRIP (synaptotagmin binding cytoplasmic RNA interacting protein)
- THBS1 (thrombospondin 1)
- CAMTA1 (calmodulin binding transcription activator 1)
- GNAI3 (G protein subunit alpha i3)
- KLF6 (KLF transcription factor 6)
- XRCC6 (X-ray repair cross complementing 6)
- RPL26 (ribosomal protein L26)
- SLC7A11 (solute carrier family 7 member 11)
- ADAM9 (ADAM metallopeptidase domain 9)
- TOP2A (DNA topoisomerase II alpha)
- ETS1 (ETS proto-oncogene 1, transcription factor)
- RRM2 (ribonucleotide reductase regulatory subunit M2)
- HNRNPA2B1 (heterogeneous nuclear ribonucleoprotein A2/B1)
- DNAJC5 (DnaJ heat shock protein family (Hsp40) member C5)
- JAK1 (Janus kinase 1)
- RPL3 (ribosomal protein L3)
- AREG (amphiregulin)
- CENPF (centromere protein F)
- LRRFIP2 (LRR binding FLII interacting protein 2)
- YWHAE (tyrosine 3-monooxygenase/tryptophan 5-monooxygenase activation protein epsilon)
- RPS7 (ribosomal protein S7)
- DDX5 (DEAD-box helicase 5)
- SIN3A (SIN3 transcription regulator family member A)
- SPTBN1 (spectrin beta, non-erythrocytic 1)
- DNMT1 (DNA methyltransferase 1)
- ITGB1 (integrin subunit beta 1)
- HBS1L (HBS1 like translational GTPase)
- UPP1 (uridine phosphorylase 1)
- STAT1 (signal transducer and activator of transcription 1)
- NCAPD2 (non-SMC condensin I complex subunit D2)
- RPL23 (ribosomal protein L23)
- ILF2 (interleukin enhancer binding factor 2)
- HNRNPA3 (heterogeneous nuclear ribonucleoprotein A3)
- CAPZA2 (capping actin protein of muscle Z-line subunit alpha 2)
- RPL41 (ribosomal protein L41)
- HADHA (hydroxyacyl-CoA dehydrogenase trifunctional multienzyme complex subunit alpha)
- TFPI (tissue factor pathway inhibitor)
- MTPN (myotrophin)
- ELOC (elongin C)
- LAPTM4A (lysosomal protein transmembrane 4 alpha)
- ENY2 (ENY2 transcription and export complex 2 subunit)
- TMEM123 (transmembrane protein 123)
- RAD21 (RAD21 cohesin complex component)
- FGG (fibrinogen gamma chain)
- RPL5 (ribosomal protein L5)
- SCD (stearoyl-CoA desaturase)
- CCL2 (C-C motif chemokine ligand 2)
- SET (SET nuclear proto-oncogene)
- PPP1R15A (protein phosphatase 1 regulatory subunit 15A)
- CXCL1 (C-X-C motif chemokine ligand 1)
- CSDE1 (cold shock domain containing E1)
- NOLC1 (nucleolar and coiled-body phosphoprotein 1)
- WBP11 (WW domain binding protein 11)
- NACA (nascent polypeptide associated complex subunit alpha)
- RAB11A (RAB11A, member RAS oncogene family)
- CXCL2 (C-X-C motif chemokine ligand 2)
- RPS18 (ribosomal protein S18)
- DUT (deoxyuridine triphosphatase)
- KHDC4 (KH domain containing 4, pre-mRNA splicing factor)
- STARD4 (StAR related lipid transfer domain containing 4)
- DDX56 (DEAD-box helicase 56)
- NOCT (nocturnin)
- DHX9 (DExH-box helicase 9)

Decreased expression (100):
ROBO2, THSD4, GAPDH, MT2A, DOCK4, PITPNC1, PDE4D, VIM, FMNL2, FNDC3B, FTL, ERO1A, CMIP, BASP1, IGFBP3, TRIO, FLNB, PARD3, SAMD4A, PTPRM, ARIH1, SIPA1L1, SVIL, ACTG1, UBASH3B,
P4HB, WAC, ARHGAP26, NFAT5, MAML3, PKM, BIRC6, EXT1, COPA, DOCK5, EFNA5, ZBTB20, ZFHX3, PUM2, UTRN, PLOD2, ANKRD11, SMOC1, GPRC5A, STRN3, AKAP13, IGF2, CRIM1, ELL2, DST,
NEDD4L, ERBIN, CFDP1, NEBL, ITCH, PTK2, BICC1, PYGL, AP2B1, EGFR, GBE1, ATXN1, IMMP2L, VPS13B, UBR5, TMSB10, MLLT10, PTPRJ, DIP2B, SRGAP1, JMJD1C, RICTOR, GLG1, HSP90B1, PTPN14,
NF1, ABL2, FTH1, ZSWIM6, CUX1, SHANK2, ACTN1, KTN1, CSGALNACT1, MARK3, NUMB, AGAP1, SBF2, RAB7A, BABAM2, ASAP1, KMT2C, KCNMA1, RERE, SNX14, NDRG1, NHSL1, CDKAL1, CHD9, MAP3K5

Gene set: Lucanthone_NCI-H2030
Lucanthone perturbation in NCI-H2030 cell line (Tahoe Therapeutics)
